Organism: Homo sapiens
Source: Harmonizome dataset Carcinogenome Chemical Perturbation Carcinogenicity Signatures
Set type: small molecule perturbation
Association: gene-small molecule perturbation associations by differential expression of gene following small molecule perturbation
Measurement: gene expression by L1000 assay

Increased expression (15):
GPER1, SPAG4, ABHD4, AGR2, EDEM1, KDM5A, DENND2D, ACAA1, COMP, SATB1, TM9SF3, SLC17A9, FKBP11, WIF1, TXNL4B

Decreased expression (16):
GDF15, RNF167, PCCB, TNIP1, BASP1, CHIC2, DYNLT3, PFN1, KRT14, C1QBP, MSN, IFNGR2, MTERF3, ISOC1, MAP4K4, MYH9

Set: CRCGN016_MCF10A.WT.HP_24H:L14
1,2,3-trichloropropane 33.43 um perturbation at 24 h in MCF10A.WT.HP (Carcinogenome)
